Organism: Mus musculus
Source: Enrichr library SysMyo Muscle Gene Sets
Set type: genes differentially expressed in disease samples or models against controls
Resource: http://sys-myo.rhcloud.com/

Down-regulated or lower (167):
Bcam, Acadm, STRA13, Snrnp27, Plekhd1os, Bud23, Fez2, Rtraf-ps, Cdc20, Pomp, Phf5a, Zc3h15, Dnaja1, Wdr53, Ndfip1, Exosc7, Hpx, Ifnar2, Nip7, Gatad2b, Tgif2, 2410006H16Rik, Lasp1, Gjc1, Nop53,
Zfp408, Rars1, Cradd, Tiprl, Rchy1, Crtap, Nadk, Vma22, Pmp22, Slc7a3, B4galt4, Akip1, Eif2b4, Tyw5, Hat1, Pkig, Gabarapl1, Nrde2, Cep41, Bbs5, Tmem186, Mcm7, Trappc3, Malsu1, Art5,
Pcgf5, Myl9, Pdap1, Tmsb4x, Sugt1, Cinp, Chd8, Ndufa10, Creld2, Ergic2, Coro1c, Pex26, Vps72, Ifitm3, Spen, Ccdc59, Lima1, Fzd2, Pfdn6, Fam98a, Gdpd3, Nxt1, Rcn1, Rab10, Maob,
Mpv17l2, Mrpl32, Fbxl2, Zbtb8os, Tmem271rt, Trappc1, Ccs, Fndc5, Jpt1, Tmem234, Clk1, Cenpv, Slc35a2, Spag7, Nop58, Topbp1, Ccnd2, Arhgap5, Scarb1, Grtp1, Hhipl2, Cdc34, Padi3, Cc2d1a, Taf1a,
Ccnl1, Chmp5, Ddah2, Col4a1, Snai2, Arhgef25, Hdgf, Eid2, Mettl2, Frmd6, Gpx7, Hspb3, Ssb, Cep192, Hnrnph3, Dnttip1, Zdhhc4, Klf4, Haus7, Eif4ebp1, Ankrd11, Pgrmc1, Cnn2, Srp19, Slc35b1,
Fam76a, Cdca5, Pir, Gtf2f2, Lyrm1, Cavin2, Col1a1, Parva, Flna, Dnttip2, Eci1, Birc5, Sln, Chka, Tgs1, Ube2i, Dda1, Ttc16, Med4, Sltm, Rhobtb1, BC005561, Sprr1a, Cks1b, Cdkn1c,
Rala, Ccna2, Mt2, Tnpo3, C030014I23Rik, Gatm, Lap3, Mmp14, Bcdin3d, Eif5, Rnf126, S100a16, Mest, Psma7, Myog, Capg, Smc1a

Set: MGS1420 Murine myoblast PGC1a isoform4 overexpression v control GSE42473
Study: GSE42473
